Organism: Rattus norvegicus
Source: Enrichr library TG GATES 2020
Set type: genes differentially expressed in rat or human cells and tissues after a compound
Resource: https://toxico.nibiohn.go.jp/english/

Genes (64):
Lurap1l Crebl2 Lrrn4 Tnfrsf11b Baiap2l1 Poteml2 Bmal1 Maf1 Casp4 Rnf125 Hamp Id4 Slc25a10 Slc25a48 Tbx3 Tsc22d1 Eepd1 Spring1 Id2 Kcnk5 Mt2 Acer2 Pyroxd2 Ppm1k Prmt2ip
Lpin1 Cxcr4 R3hdm2 Tsku Il1b Esm1 Clec4a2 Kank1 Podxl2 Lmcd1 Ablim3 Slc25a32 Akr1c3l1 Rapgef5 Nampt Tnfaip3 Rin2 Smad7 Msra Ppara Fkbp5 Lgalsl Arrdc4 Pde4b Axin2
Anxa7 Klf2 Nfil3 Tifa Cbll1 Klf10 Tle1 Dapk1 Frg1 Il6r Trub2 S100a8 Nfkbia Hmgcr

Gene set: 6hr erythromycin ethylsuccinate
